# TRICHLOROETHYLENE 6575 mouse GSE24278 sample 3320

Organism: Mus musculus
Source: Enrichr library Drug Perturbations from GEO
Set type: genes differentially expressed after treatment with a drug or compound
Resource: http://www.ncbi.nlm.nih.gov/geo/

Up-regulated or higher (289):
Shank1, Tmsb15l, Cimip3, Ugt3a2, 4930555G01Rik, Opn3, Ces4a, Rpp40, BC048679, Cyp2r1, Aacs, Cyp2g1, Nsdhl, C730002L08Rik, Cbr1, Ces1g, Cpne1, Cop1, Fscn3, Mettl4, Fam72a, Lrit2, 1700066C05Rik, Cfap100, Tfap2e,
Duox2, Eml6, Svip, Klk1b9, Ppp1r14c, Hmga2, Cabyr, Idi1, Bcl2l14, Scd1, Klra21, Fam229a, Per2, Scn3b, Twist2, Tnc, L3mbtl4, Ark2n, 4933430I17Rik, Msmo1, Lss, Hrnr, Ppfia4, Gm14325, Tnfsf13b,
Abcb1a, 3110045C21Rik, Cibar1, Dnajb8, Lonrf1, Mfsd2a, Dmbt1, 6330549D23Rik, Hsd3b1, Dnah5, Fjx1, Gm5797, C730034F03Rik, Lrrc61, Acnat1, Gm5589, Agl, Papss2, Dio1, BC023105, Zfp773, Dkkl1, Myrf, Sdr9c7, Zfp229,
Klk1b21, St6galnac5, Gm4724, C4b, Spin4, B130006D01Rik, Apol7a, Dhrs7, Terc, Clca1, Sema3a, 2410006F04Rik, Slc16a12, Radx, Zyg11a, Usp2, Samd12, Phlda1, Lipt2, Mei1, Nat8f2, C730036E19Rik, Exo1, Zfp874a, Tifa,
Fam47e, Plekhn1, Rdh11, Hsd3b3, Vmn1r237, Plk3, Crygn, Dhx58, Sqle, Cradd, Xlr4b, Cyp51, Syt6, Epgn, Dhrs9, Myc, Ifit1, Mark1, Clstn3, Ifi27l2b, Dcaf12l1, Trhde, 1700018B24Rik, Akr1d1, Evx2,
Sgms1os1, D430006K04, Sofu1, Grk4, Gnat2, Dct, Thrsp, Mmp3, Foxq1, Hmgcr, Inmt, Oasl1, Serpini2, Kcnk5, S100a3, Mme, Nts, Wee1, Pmvk, Or14j1, Sult2a7, Grin2d, B230114P17Rik, Insig1, Slco1a5,
4930535E02Rik, Or2b2, Dhcr24, Pced1b, Cyp1a1, Cish, Ciart, Syngr4, Dnah1, Rtbdn, Hnmt, Ccdc122, BC048546, Sack1e, Slc22a29, Trim12a, 2810427C15Rik, 4833422M21Rik, Olfm3, Fmo3, Hes6, Nqo1, B3galt2, Nampt, Dtl,
C330020G15Rik, 2810403D21Rik, GM5085, Bmp3, Ncmap, Trim56, Mmp16, Degs1l, Ccl24, Nfe2, Aplf, A930006K02Rik, Bco2, 9230114K14Rik, Gnat1, Nat8f1, Or14j6, Dntt, Hsd17b7, Fgf12, Coq10b, Tiam2, 2310001H17Rik, Or6n2, 5033406O09Rik,
Gm9806, Zfp383, Syt10, Actl11, Pcsk9, D18ERTD232E, 4833415N18Rik, Gpam, Hmgcs1, Lgals2, Pdzd7, Arhgap32, Nat8f5, Pcnx4, Tdrp, Fasn, Rpl14, Unc79, Plekhs1, Cdk5r2, Efhc2, Mvd, Tsku, Or11g25, Fdft1,
Fdps, Plaat5, Il17rb, Samd5, Klra9, Kcnip1, Ugt2b1, Krtap21-1, Zfp14, Loxl3, Chic1, Adamts4, Dppa5a, Vip, Sh2d4a, Tmem89, Acp3, Jmjd1c, Nat8f4, Gm2381, Acsl3, Mcm6, Upk1a, 3110021N24RIK, Creb3l4,
Spc24, Ccdc163, 5830472F04Rik, Tmc7, Kcne3, Deptor, Ldlr, 5730480H06Rik, Sucnr1, Angptl7, Gm7969, Bmf, Gm14295, Zfp970, AW551984, Gm3002, Akr1b7, Trim30d, Gngt1, Or5w20, Cyp39a1, Sc5d, Id3, Psors1c2, Tzmp1,
Arhgef33, Hsbp1l1, Shisal1, Mvk, Orm3, Abcb10, Lrat, Eepd1, Cyp7a1, 2210418O10Rik, Igf1os, E030042N06Rik, Oas1e, Elovl6

Down-regulated or lower (311):
1700113H08Rik, 2010003D24Rik, 2010003K11Rik, 2310067E19Rik, 4632415L05Rik, 4833414E09Rik, 4933438K21Rik, 5830400J07Rik, 5830469G19Rik, 6030422H21Rik, 6330407A03Rik, 6720462K09Rik, 6720475J19Rik, 6820402I19Rik, 8030431J09Rik, 8030488J09RIK, 8030498J20Rik, 9030425P06Rik, 9530006C21Rik, 9530029O12Rik, 9530053J19Rik, 9630019E01Rik, A030007N12Rik, A130022F02Rik, A1cf,
A2m, A330023F24Rik, A630031M23Rik, AA438147, Abca13, Abcc9, Abhd1, Ace2, Acss1, Acta1, Actn2, Actn3, Acyp2, Agt, AI790442, Aif1l, Akr1c18, Alpk3, Ampd1, Ankrd23, Aoc3, Apcs, Aqp7, Ar, Arg2,
Arhgap10, Art1, Asap2, Asb11, AU018091, B130040O20Rik, B3galt5, BB042571, Bmal1, C230094B09Rik, C230096K16Rik, Cav3, Cdh16, Cdpf1, Cfap95, Chka, Chst7, Ckm, Clcnkb, Cldn1, Cldn8, Clpx, Cltrn, Cmya5, Col4a1,
Col5a2, Colgalt2, Comt, Corin, Cox6a2, Cox8b, Cpt1b, Crybb3, Cubn, Cwc15, Cwh43, Cpn1, Cyp2b13, Cyp2c40, D10Bwg1070e, D130095D21Rik, D230038C21, D630033O11Rik, D930017J03Rik, Dach1, Ddi2, Ddx6, Defb1, Degs2, Dhrs7c,
Dhtkd1, Dkk2, Dnase1, Dusp16, Dynlt2a3, E130009G09RIK, E130102H24Rik, E130114A11Rik, E130118H10Rik, E230008O15Rik, E330013P08Rik, Eno3, Enpp6, Eps8, Fabp12, Fabp4, Fbp2, Fbxo32, Fgf21, Fhl1, Fhl2, Flcn, Foxc1, Frrs1, Fzd9,
Gcnt2, Rgs16, Gdf15, Gipc2, Glo1, Gm10030, Gm128, Gm16845, Golga7, Gprin3, Grk5, Grm8, Hao2, Hddc3, Heatr5a, Hhatl, Hoxb7, Hoxc6, Hoxc9, Hrc, Hsd17b1, Hspa1a, Hspa1b, Igkv6-20, Ip6k2,
Iqcg, Irgm2, Itgb6, Kap, Kcnj1, Kcnj11, Kcnj8, Kcnt2, Kif20b, Klhdc1, Klhl30, Krt23, Ldb3, Lmod3, Lpl, Lrrc1, Lrrc19, Mb, Melk, Mest, Mfap3l, Mlf1, Mogat1, Mpst, Mrln,
Mrpl52, Mt1, Mt2, Mtnr1a, Mybpc1, Myh1, Myh2, Myh7, Myh8, Myl10, Mylpf, Myom1, Myom3, Myot, Myoz2, Nabp2, Naip6, Nckap5, Ndrg1, Neb, Nedd4l, Nexn, Nfkbia, Nfxl1, Ninl,
Nlrp12, Nmrk2, Nr2c2, Nsun7, Or51v14, Osbpl6, Pde6h, Pdk4, Pgam2, Phkg1, Pkia, Plau, Plch1, Plekhg3, Plin4, Pmaip1, Polr2a, Rbp7, Ppp1r3c, Prelid2, Prkg1, Pstpip2, Ptgfr, Pvalb, Pygm,
Pzp2, Ralgapa2, Rbm24, Rbmxl2, Ren1, Rock2, Rpl3l, S100g, Sall3, Cd36, Serpina4-ps1, Serpind1, Serpine2, Sfxn2, Sgk1, Sh3bgr, Shisa2, Sik1, Slc12a1, Slc22a26, Slc22a30, Slc22a7, Slc25a33, Slc26a4, Slc2a4,
Slc45a3, Slc5a3, Slc6a19, Slc7a13, Slc9a2, Slc9a3, Slco1a6, Slco4c1, Slitrk3, Smtnl1, Smtnl2, Snai2, Snhg3, Snrnp70, Sostdc1, Stamos, Sult1e1, Sult5a1, Susd4, Sypl2, Tbx15, Tbx3, Tcap, TCTE3, Tent5a,
Tex12, Thbs1, Tmeff1, Tmem52b, Tmigd1, Tmod4, Tnfrsf11b, Tnnc2, Tnni1, Tnni2, Tnnt1, Tnnt3, Tob2, Top2a, Tor1aip1, Trim63, Tsc22d3, Ttn, Tuba8, Txlnb, Tymp, Ubc, Utp14a, Vgll4, Vil1,
Wdr48, Wdr72, Xirp2, Zbtb20, Zcchc7, Zfp367, Zfp503, Zfp53, Zfp606, Zfp9, Zkscan1

Study: GSE24278
